GSE77795_2_v_1_pparg_mouse
Mus musculus (genes given as human orthologs), Harmonizome dataset RummaGEO Gene Perturbation Signatures

control paired end replicate heart vs ppargc1a overexpression replicate heart (RummaGEO, )

Study: GSE77795
Link: https://rummageo.com/term-search?q=GSE77795
Set type: gene perturbation
Association: gene-gene perturbation associations by differential expression of genes across RNA-seq samples from NCBI GEO
Measurement: gene expression by RNA-seq

Increased expression (425):
AARS1, ABAT, ABCB1, ABCB6, ABCB9, ABHD5, ACAD11, ACO2, ACSL6, ACTB, ADAMTSL5, ADAR, ADARB2, ADCY1, ADCYAP1R1, ADD1, AFDN, AK1, AK3, ALDOA, ANAPC2, ANKRD1, ANKRD23, ANKRD28, ANKRD35,
ANKRD40, AP1B1, AP2B1, APC, APH1B, APLNR, ARFGEF2, ARHGAP35, ARHGAP5, ARHGAP9, ARMC5, ARPC2, ASAP3, ATP5MC1, ATP5MC2, ATP6V0E2, ATPAF1, B4GALT6, BDH1, BICC1, BIVM, BLTP2, BLVRA, BRMS1L, C17orf75,
C1QC, C4orf54, C6orf47, CAND2, CCDC107, CCDC68, CCN5, CCNG1, CD93, CDC14B, CDC34, CDH5, CDS1, CEP68, CFAP119, CFL1, CHCHD10, CHM, CIAPIN1, CIDEB, CKAP4, CKB, CKMT2, CLEC16A, CLMP,
CLUH, CMC2, CMTM6, COL8A1, COLQ, COQ8A, CORO1A, CORO1B, COX5B, COX6A1, COX7A1, CPEB2, CTSF, CUL4A, CXXC5, CYB561D1, CYB5R1, CYCS, CYP19A1, DBT, DDHD1, DDIT4L, DENND2B, DES, DHRS1,
DIPK2A, DLAT, DLST, DNAJA3, DOCK10, DPY19L3, DSPP, DST, DTX3L, DUSP22, DYM, EEF1A2, EIF2B4, EIF4A1, EPDR1, ESD, ESRRG, ETFRF1, ETHE1, ETS1, ETS2, ETV5, F11R, FAM169A, FAM20B,
FAM234A, FARS2, FBH1, FBXO40, FDX1, FGD1, FGF18, FHL3, FMN1, FNDC5, FOXC2, FRMD6, FXYD6, FZD1, FZD5, GADD45GIP1, GAPDH, GARS1, GAS6, GASK1B, GFM1, GLRX, GNE, GOT2, GPC6,
GRM1, GRSF1, GSTO1, GTF3C4, GZF1, H2AC19, H3-3B, HACD4, HELQ, HEYL, HIBADH, HIC1, HK1, HMOX2, IDNK, IFIT2, IL18BP, INIP, INPPL1, INTS6L, IPO13, IRF8, IRX3, ISCU, ITGAV,
ITM2B, ITPKB, JAM2, KCTD9, KDM5C, KDR, KIF16B, KIFC3, KLHDC10, KLHDC8A, KPNB1, LAMP1, LAP3, LCP1, LDHB, LMOD3, LONP2, LPGAT1, LRBA, LRRCC1, MAP3K1, MAP3K4, MAVS, MBNL1, MCAM,
MCEE, MEAK7, MEF2C, MFN1, MIMS1, MIPEP, MMGT1, MMRN1, MOB1B, MPC1, MPC2, MRPL23, MRPL4, MRPL41, MRPL47, MRPS18B, MRPS23, MRPS24, MRPS27, MRTFA, MSRA, MTCH1, MTERF2, MTFP1, MTOR,
MYADML2, MYBPC3, MYCN, MYH8, MYO1E, MYOT, NCR1, NDRG4, NDUFA10, NDUFA8, NDUFB4, NDUFB5, NDUFB7, NDUFS3, NDUFS6, NDUFS7, NIPAL1, NLN, NLRP10, NPHS1, NPPB, NRROS, NSUN2, NTN1, NTNG2,
NUCKS1, NUDCD1, NUDT13, NUDT19, NUTF2, OGDH, OR52D1, OSBPL5, OXCT1, PABPC1L2B, PACSIN2, PAGR1, PAIP1, PAK1IP1, PAK2, PARP14, PARP4, PARP9, PCCA, PCDHAC2, PCDHGC3, PCYT1A, PDGFRA, PDHX, PDP1,
PDPR, PFKM, PGAM1, PGAP2, PGM1, PHKB, PIGQ, PIK3C2B, PJA2, PKM, PLK2, PLPP7, PLXNB2, PLXND1, PMPCB, POLR3A, POLR3C, PPA2, PPM1H, PPP1R14B, PPTC7, PRDX5, PREP, PRF1, PRKACB,
PRRX1, PSMB10, PTPN6, PTTG1, PYGM, RAB11FIP5, RAP1B, RASGRP3, RASL10B, RASSF3, RASSF9, RCAN3, RGP1, RITA1, RND3, RNF139, RNF213, ROM1, RPL10, RPL10A, RPL11, RPL12, RPL15, RPL21, RPL27A,
RPL28, RPL31, RPL5, RPS13, RPS16, RPS17, RPS23, RPS27A, RPS8, RRAD, S1PR3, SAP18, SCAMP5, SEC61G, SEMA3B, SEMA6D, SEPHS2, SETX, SH2D4A, SH3GLB1, SHMT1, SLC16A6, SLC24A2, SLC25A11, SLC25A12,
SLC25A13, SLC25A15, SLC25A3, SLC25A35, SLC25A36, SLC25A4, SLC25A5, SLC30A4, SLC35F6, SLC48A1, SLC5A11, SLTM, SMIM13, SMIM14, SNCA, SOCS5, SOD2, SORL1, SPRING1, SPRY2, SPRY4, SPSB4, STOX2, STRN, SYNDIG1,
TBX20, TCTA, TEX2, TIAM1, TIMM10, TIMM17A, TKT, TLE2, TM4SF1, TMC5, TMEM150C, TMEM38B, TMEM50B, TMSB4X, TNFSF10, TNIP1, TPI1, TPR, TRAK2, TRIB2, TRIM16, TRPT1, TSPAN12, TTC38, TTC39A,
TWF2, TXNRD1, UBA1, UBE2QL1, UNC5B, UQCC1, USP28, USP50, UTRN, VDAC1, VGLL3, VMAC, VOPP1, VPS13D, WIPI1, WTAP, WWP1, ZBTB14, ZDHHC5, ZFP36L1, ZFP36L2, ZNF608, ZNF691, ZNF768, ZYG11B

Decreased expression (177):
TBX22, NUDT14, HYCC1, SLC39A2, HHATL, CTNNAL1, CHRNA10, AQP4, TMEM190, LRRC8C-DT, GPIHBP1, CTSE, TMEM82, DDIT4, TFPI, PKNOX1, CDKN1A, PICALM, TAS2R4, CEBPB, SLC25A34, CCDC149, KHSRP, AMPD1, COL11A2,
PDCD4, AARSD1, PRR29, CNOT3, BIRC5, IL1RN, HRCT1, OVGP1, POU3F3, NRP2, ARRDC2, SLC17A6, PPIP5K2, MAN2A1, TGM2, CHD6, TPM1, RIMBP2, ERC1, HHIPL2, ANO10, NKX1-2, KCNK9, SLC5A7, RTBDN,
LIFR, NDUFAB1, GRB10, SEC61A2, PIP5KL1, COL7A1, TMEM72, LIPH, KLHL41, FKBP10, TSC22D3, RPLP1, DNAAF1, TCIM, TNFSF15, NEK5, CHKA, TIMP4, SFPQ, AMT, SNRK, SMTNL2, EQTN, APPL2, SYT13,
LPIN2, PCDH7, MYOZ1, ZBTB16, PLIN4, KATNAL2, FOXR1, MBD1, GLRX3, GDF1, EGFR, MRPL27, TBX6, GZMM, NEXN, PLSCR5, BCL2L1, NDUFA1, PVALB, TLR1, MYLIP, GP1BA, AVIL, NR4A3, KCNJ6,
HES3, PPP2R1B, HEATR9, KCNA5, SLC10A6, PLEKHF1, STRIT1, IL4, LRMDA, TOP6BL, NUP43, CIRSR, LRRC7, RGS11, RPL36, DKK4, SLC38A4, MCIDAS, SLC10A1, SNURF, LY6G5C, GRIK1, MCOLN3, JPH1, ERRFI1,
FKBP5, GPBAR1, ALOX5, TSC22D1, TOB2, NKX2-8, CTNND1, TTC21A, TSPYL2, HHAT, MS4A12, SNRPA, NANOS3, DLL3, ASB11, MS4A15, IRF2BP2, TMEM100, SGK1, LANCL3, PGF, KL, RBFOX1, PDZRN3, SLC25A47,
PDE3A, TIGIT, RGS2, PTP4A3, PLD1, TMEM47, CDH7, LNX2, EMILIN2, CENPV, GLRB, LAT2, GATA6, TCF23, SPMIP11, AQP9, TSPO2, SGMS1, POU1F1, GPHB5, BCAT1, HSH2D, ARMH4, MAX, PIM3,
MAMDC4, CORIN
